# LJP007 PC3 24H-WZ-4002-10

Organism: Homo sapiens
Source: Enrichr library LINCS L1000 Chem Pert
Set type: genes differentially expressed after treatment with a drug or compound
Resource: https://clue.io/

Up-regulated or higher (80):
FCGBP, LAMP2, TNFRSF21, RAB13, GATM, ITGB5, CXCL14, LDOC1, MEIS1, TFAP2A, SELENOP, SEL1L3, VAMP2, CDH11, TNS3, TNFSF10, LEPR, MAP7, SERINC3, TICAM1, HLA-DQA1, WIPI1, TXNIP, FBN2, AHR,
WDR45, BHLHE41, KRT19, TWIST1, H2AC6, ABCC3, FOXO4, ATP9A, ZNF91, PDCD4, ATP2B1, KRT8, CA1, DUSP6, THBS1, KRT7, MARCKS, VNN1, TSKU, HPGD, S100P, PDGFD, C1QA, GADD45B, COL4A5,
RARRES1, NBPF10, F2RL1, GATA3, DUSP10, TSPAN13, GPR137B, SLC2A10, ADAM28, LXN, TPP1, SQSTM1, LIMCH1, STAB1, FEZ2, ERBB2, PRSS23, KCNN4, EZR, RGS1, RABAC1, CAMK2N1, DAB2, ALDH6A1, EMP1,
TMT1A, SRGN, MXRA5, DST, KRT18

Down-regulated or lower (75):
ANP32E ARG2 CAV1 CCNA2 CDC25A CDC6 CDK1 CENPU CEP15 CHEK2 CHI3L2 CKS1B COXFA4L2 CSRP2 DBF4 DTL E2F2 ENO1 EZH2 FABP5 FEN1 GINS1 GINS2 GPI HERC5
HLA-DQB1 HP IGLL1 KRT15 LEF1 MAD2L1 MCM10 MCM6 MMP12 MMP3 MSH6 MYBL2 NAMPT NCAPG2 NDN NEFH NKX3-1 NUSAP1 ODC1 PAICS PBK PCLAF PCNA PCOLCE2 PGAM1
PLBD1 PLK1 POLE2 PTTG1 RAD51AP1 RAD51C RFC3 RPA3 RPL38 RRM2 RUBCNL SHCBP1 SLC5A6 SMC4 SNRPE SNX10 SPC25 TCF7L2 TCL1A TMSB15A TRIP13 TSPYL5 TYMS VSNL1 ZMYM2
